Organism: Homo sapiens
Source: Harmonizome dataset NIBR DRUG-seq U2OS MoA Box Gene Expression Profiles
Set type: drug perturbation
Association: gene-drug perturbation associations by differential expression of gene following drug perturbation
Measurement: gene expression by RNA-seq

Increased expression (23):
RPS29, RPLP1, RPS21, RSL24D1, RPS12, SF3B5, UQCRQ, RPS27A, BEST1, MT1E, HINT1, RPS17, RPL27A, RPS10, S100A10, UQCRH, UQCR10, KCNJ3, RPL9, TMSB10, RPL27, COX7A2, COX6A1

Decreased expression (35):
MYL6 RPL11 NFKBIA LRRC37B PPDPF RBPJ RPS14 RXYLT1 UBAP2 TOR1B SPG21 DNAJC11 ZNF740 KRT81 STYXL1 CMTM3 SAV1 CDC20 SF3B6 CNN2 PMEPA1 RBFOX2 PRR11 GOLGA4 LPCAT3
IFNGR1 ERBB2 PARVA ARFRP1 HMX2 FHL2 ARFGAP1 DCAF7 FRMD8 FRMD5

Gene list: OA-10-PB21_0.1uM
Dose=0.1uM, Tiospirone, alpha1-Adrenoceptor Antagonists targeting ADRA1B, HTR1E, HTR1F (Novartis, 55752)
Link: https://pubchem.ncbi.nlm.nih.gov/compound/55752
